Organism: Homo sapiens
Source: Harmonizome dataset LINCS L1000 CMAP CRISPR Knockout Consensus Signatures
Set type: gene perturbation
Association: gene-gene associations by differential expression of gene A following perturbation of gene B
Measurement: gene expression by L1000 assay

Increased expression (250):
CXCL12 MMP1 IGFBP2 ESR1 MYBL1 S100A8 LSM5 MYB HGF HAT1 ST6GALNAC2 COL11A1 MELK NKG7 EEF1D FBP1 ACAT2 IFITM1 CLEC11A KIF20A CCL5 RCAN1 CCNF MT1G CHEK2
DLGAP5 PDGFA MMP9 GREM1 GCA ID2 CRELD2 TFF3 ALDH2 TOR1A PXDN LGALS1 MT1H MNDA L1TD1 FCN1 ITGA4 GALC CRIP1 CXCL14 GZMK IRAK3 CD320 MT1HL1 MT1F
MAD2L1 CEP55 RPL36 GGCT PDGFRA CEP15 KCNE4 TFAP2C RLIG1 CEP57 GCH1 FCER1G GZMB CDCA4 CD302 THY1 PRF1 NUPR1 NIBAN1 MS4A3 PRPS2 CD8A IL15 CNPY3 AKR1B1
PLGRKT DPYD CRYL1 SUB1 WASHC4 DCXR LGALS3 PFDN4 KCNJ2 GGH ANKRD28 FST EMILIN1 GZMH ST3GAL6 TBX3 NAAA LY75 MMP12 CTSW HMGB3 HOXC6 ITK H2AZ2 UBR7
NHS APOC1 TP53TG1 GLB1L2 PRR16 GZMA PRC1 KIF18B OIP5 PTGER4 SLC75A1 LYZ OLFM4 GNG11 GATA2 FGF13 CD3D CSGALNACT1 VPS51 EVA1B HSD11B1 TNFAIP2 RFC2 PARM1 CFP
CCNB2 ANAPC15 HADHA CRABP1 ERLIN2 ALCAM TTK PFDN5 EFCAB11 CYB561 STC1 SH3YL1 PCTP MT1E MRPL48 NME3 DPEP1 TSPYL5 LYST STAB1 THAP12 SELENBP1 TYRP1 TBXA2R PSRC1
MT2A CPVL F2R HSD17B4 CTNNAL1 SFRP1 RBX1 IL11RA DCPH1 PLAU ATP8B4 CYP26A1 ARHGAP26 ZFAND1 PXMP2 DPY19L4 SLC22A4 IFITM2 TRIM14 FBXO5 RPL39L OLFML3 BID EMP2 ITGAV
GSTZ1 KIF14 AZU1 TCFL5 PHTF2 APOBEC3B FSTL1 PTP4A2 LEFTY1 MTHFD1 PLAAT4 CDKN3 ECT2 SHLD2 GTF3A OSBPL8 TFEC MYO1F SLC24A3 PRKCQ PIPOX KHK SIVA1 MYRIP ADI1
CNOT9 RBM3 NPRL2 XPO7 MNAT1 CD2 LMNB2 TEX30 SDC1 SEMA4C DIO1 STK3 CCNE2 NTS ZBTB18 FBN2 SLC25A17 MPHOSPH9 G3BP1 S100A9 KIF11 KLHL9 HBB EIF4B ADAMTS3
COL21A1 ICMT NUDT1 PSPC1 IL2RB HEPH SATB2 PIN1 CCNB1 RAB38 HMMR BIN2 SAP30 FKBP3 CXCL9 SPTSSA SLC2A4RG PSTPIP2 CDH1 SCGB1D2 SLC25A46 IKBKE ANXA6 TFDP1 HP

Decreased expression (249):
AKR1C2, AKR1C1, BAMBI, AKR1C3, AKR1B10, GRIA2, C3, GNAS, ATP1A2, ABLIM1, SELENOP, POLR2D, LGALS3BP, SLPI, RHOBTB3, F3, MAP7, MBOAT7, SLC38A1, CHP1, TUBB2A, BTBD3, PEG10, PLPP3, A2M,
MET, SOBP, MBNL2, SIK1, SLC7A5, KRT18, PEG3, SPINK1, DYNC1LI2, CHGB, POU2AF1, SORBS2, PPP1R15A, PLA2G2A, SCGB1A1, HSPA1A, GPC3, SNAP25, PIEZO2, EMP1, IER5, DUSP1, EPS8L2, ZNF395, MAF,
KIF5B, PAX5, HMOX1, BLNK, INAVA, RGCC, ARNT2, TRIB3, CIAPIN1, ARHGEF3, MALL, ATF3, TCF4, TCL1A, DLD, TAX1BP3, JUNB, KRT17, HEY1, GPRC5B, LCP1, SCG5, CASP2, STAM, VWF,
GSR, MYH11, SEC14L1, UGDH, ZFP36L1, GPRC5A, IFRD1, UBE2M, ABCG1, FOXO1, MEF2C, SPRR3, DSTN, MAP1LC3B, H2BC12, IGLL1, BTG2, FGG, GSN, DENND2D, MX1, EEF1A2, ABCA8, TSC22D1, PTP4A1,
HSPB1, ZIC1, EIF5A, MGLL, LIMCH1, MTUS1, GPM6B, CSRP2, ADH1B, PFKFB3, ARHGAP17, PAM, MYH10, STK39, EGR2, CEACAM1, REEP1, TNFRSF21, SLC25A4, WLS, MCL1, ARFIP2, ITIH5, CCDC86, MTF2,
GPNMB, TGFBR2, AQP1, BBX, RNF128, DHRS9, BACH2, TUBB2B, ACSL1, P4HA2, KLF5, NEFH, ACOT9, GCNT3, TSPAN13, HSPB8, IVNS1ABP, FHL1, CDA, FCMR, PITX1, ADAM10, PLLP, PSCA, APOB,
PCNA, ETFB, AZGP1, RAB11FIP1, CHAC1, CHI3L2, GBP2, ISG20, SV2B, TSEN34, CD79A, H1-2, S100P, DNAJA1, ADIPOQ, SCD5, MED1, AGAP1, PCSK1, PDE8B, AKAP12, ECM1, ALB, CD79B, ITGA3,
MEOX2, MBL2, OSBPL9, ZBTB38, CHKB, SLC26A2, SWAP70, GDF15, IGFBP6, TSPAN1, STMN2, DHRS2, TP53BP2, GAREM1, FILIP1L, CPE, KLF4, ASNS, USP47, AOC3, NEBL, SERPINB8, DNAJC12, MLLT11, EPAS1,
GADD45A, SORBS1, FKBP4, ARG2, NR1D2, MYBPC1, MTCL1, EHBP1, CD52, RTN1, KRAS, INA, TUFT1, RHOB, AK1, CIDEC, KLHDC10, RAB9A, ZFP36, DLK1, TUBA1A, TNNC1, ST18, NDRG4, AHCYL1,
SLC6A15, RND3, KLF9, APOH, IST1, ATP6V1F, SPON1, EGR1, SCNN1A, FUCA1, RASGRP1, FLRT2, CD37, CES1, SEZ6L2, TGM3, SEPTIN9, TUBA4A, SCARB2, INHBB, CAVIN1, ZNF148, TNXB, CBX6

Gene set: APRT
adenine phosphoribosyltransferase. Adenine phosphoribosyltransferase belongs to the purine/pyrimidine phosphoribosyltransferase family. A conserved feature of this gene is the distribution of CpG dinucleotides. This enzyme catalyzes the formation of AMP and inorganic pyrophosphate from adenine and 5-phosphoribosyl-1-pyrophosphate (PRPP). It also produces adenine as a by-product of the polyamine biosynthesis pathway. A homozygous deficiency in this enzyme causes 2,8-dihydroxyadenine urolithiasis. Two transcript variants encoding different isoforms have been found for this gene. [provided by RefSeq, Jul 2008] (NCBI Entrez Gene Database, 353)
Link: https://ncbi.nlm.nih.gov/gene/353
